Organism: Homo sapiens
Source: Enrichr library LINCS L1000 Chem Pert Consensus Sigs
Set type: genes differentially expressed after treatment with a drug or compound
Resource: https://maayanlab.cloud/sigcom-lincs/#/Download

Up-regulated or higher (246):
ACTA2, ADAMTS5, ADD3, ADH1B, AGT, AK4, AKAP12, AKR1B10, ALDH18A1, ALDH1A3, ALOX5AP, ANO1, APBB2, APOC2, AQP1, ARG1, ARHGEF3, ARHGEF6, ARPC1A, ASPN, ATP6V0E2, BBOF1, BBOX1, BCHE, BMP4,
BNC2, BTG2, BTG3, C1QBP, C1S, C3, CA12, CALU, CARMIL1, CCL20, CCNA2, CCNB1, CD200, CDC20, CDH1, CDKN1B, CETN2, CLEC11A, CNN1, CNN3, CP, CSNK2B, CST7, CSTA, CTSG,
CTSH, CTTN, CXCL12, CXCL3, CXCL8, CYB5A, CYCS, DBF4, DCBLD2, DCT, DEFA4, DEFB1, DIRAS3, DNAJC9, DRC9, DUS4L, E2F2, EDNRB, EHF, EIF4A3, EMX2, ERAP2, ERBB3, ERGIC2, ETV1,
EYA2, FABP4, FAM107A, FBXL12, FBXO9, FCGBP, FGFR4, FKBP14, FMO1, GABRP, GALNT12, GAS7, GATM, GFPT2, GGCT, GLO1, GLRX5, GNAI1, GOLGA7, GOLT1B, GPATCH8, GPM6B, GPRC5B, GRB7, HAL,
HAS2, HELLS, HLTF, HOXB7, HPRT1, HSPA2, ICAM1, ID2, IER3IP1, IGFBP4, IL17RB, IL6, INPP5F, IQCK, IRF4, ITGB1BP1, KDELR3, KLHL7, KLK6, KRT1, KRT10, LHFPL6, LIF, LMO4, LRIG1,
LRRC17, LTF, LY6D, MAB21L2, MAD2L1, MANF, MFAP4, MGP, MLANA, MLF1, MMP8, MNS1, MRPS16, MRS2, MS4A3, MSMO1, MUC16, MYB, NAV3, NKG7, NME5, NSG1, NTS, OGN, OLFML3,
PALMD, PCNA, PCOLCE2, PDGFD, PEG10, PEG3, PEX2, PFN2, PLCL2, PLGRKT, PLP1, PMAIP1, PMEL, POGLUT2, POLE2, POLE3, POLR2G, POT1, PRKCH, PRTN3, PTGIS, PTPRZ1, PTX3, PUF60, RAB38,
RARRES1, RBKS, RCAN1, RFC4, RGS1, RNASEH1, RNF144A, ROR1, RPL14, RPS5, RUNX3, S100A2, S100A7, S100B, SCNN1A, SCYL3, SDHAF3, SELE, SEPHS1, SERPINA3, SERPINB3, SERPINB4, SERPINE2, SET, SFRP1,
SGCE, SHQ1, SINHCAF, SLC4A1, SLC4A4, SLPI, SMARCA1, SNCAIP, SOBP, SOX10, SPCS1, SPON1, SPP1, SPRR1B, SQLE, SRPX, SRSF1, STOM, SUPV3L1, TBC1D16, TCFL5, TCN1, TF, TFDP1, TFRC,
THBS2, TMEM230, TMEM255A, TNFAIP3, TOM1L1, TUBB, TUBB2A, TYMS, TYR, TYRP1, UAP1, UCK2, VAMP7, VASH2, VCAM1, VCAN, WFDC2, WT1, WWTR1, ZBTB18, ZDHHC6

Down-regulated or lower (245):
KLK3 CD40 MGLL CRHBP FADS3 CD52 USP6NL TXNIP CD81 PHACTR2 NDFIP1 FLRT3 COMT IL7R SBF1 ECM1 MAP7 ARAP2 MICALL2 TLR4 GSTM3 SESN1 EPS8L2 IKZF1 TSPAN4
NOTCH1 GZMK MME WASHC4 LPIN1 PPBP ASS1 PLEKHM1 SIRT3 NEFH BEX4 CCDC86 DSC2 SLC7A5 REX1BD KLHL21 TNFRSF21 PNPLA6 MED15 MN1 VPS37B AZGP1 PRKACB GPER1 EEF1A2
DSE FHL1 DVL1 NELL2 SSBP2 SLC25A6 TNK2 KRT20 SECTM1 HRAS KLHL2 SPOCK1 SLCO3A1 CRIM1 RND3 PIEZO1 TGFBI TSPAN13 STK10 RNH1 BASP1 PGGHG SIK1 C1QA PARP12
SNAP25 CCN2 NID2 IPO13 SLC35D1 TALDO1 ISG20 AKAP8 TXNRD2 IFIT1 TLE4 LEF1 IRS2 PLXNB2 SMAD7 SLCO4A1 HIP1R HIC2 SPINK2 SQSTM1 ELK3 ITPR3 KRT7 LAMB3 F3
SWAP70 HAUS2 CIAO3 ATP8B1 TIMP1 YPEL5 MCOLN1 CKM CDC42EP3 PLD3 APLP2 JCHAIN IRF9 TUBA4A CHAC1 COL4A5 PAN2 PCDH9 DEAF1 SDC2 WSB1 BAZ2A TGFB1 COL2A1 ICAM2
CDC25B EHD3 CGA PLA2G2A CLTB CXCL9 DAPK1 MAP7D1 CDK11A IRF7 ZMYM2 EFNB2 CHST15 CARD10 HDHD5 ATP9A TRIM22 CAMKK2 DRAM1 LYZ RPS27L HOPX GRK5 RIN2 DGKZ
P3H2 PXDN MAST2 TMBIM1 ZNF160 PPP1R13L MMP3 SLC38A2 RTN2 IFI6 MAP4K3 PKM PACSIN2 NNMT WLS MYBPC1 PRR11 JMJD6 LST1 UCP2 CCDC92 MB ZNF721 ACADVL HSPA8
ABLIM3 CST1 AP2A2 ZEB1 ADM ID1 CXCL11 TXNDC9 PCSK1 TNFRSF25 KRT23 MAFB TBX3 DOCK9 CEACAM5 GBP1 ABHD3 CASP10 EXT1 TUFT1 RGS4 TSPO GPRC5A TFF1 CHKB
STAT6 OBSL1 NADK OGDH ALCAM KRT18 CD55 KLF10 PFDN4 PPM1F DKK3 DNAJC12 AMIGO2 IFITM1 ITGA6 DNAJC15 PFKM ISG15 ACTA1 RAP1GAP2 CD44 DUOX2 MLLT3 ZNF611 PXDC1
FAM13A NPTX2 SH2B2 SGK1 PF4 GGT1 PINK1 MYBL1 EHBP1L1 AQP3 NRGN RNF19B TGFA EGFL7 MAP3K5 TAGLN2 FBN2 FBXW12 ADRB2 PELI1

Gene set: Avanafil
